# HIPK1 knockdown 96h HEPG2

Organism: Homo sapiens
Source: Enrichr library L1000 Kinase and GPCR Perturbations
Set type: genes differentially expressed after knockdown, knockout, mutation or overexpression of the named gene
Resource: https://clue.io/

Up-regulated or higher (300):
ADAM20, ADAM3A, ADAM5, ADAMTS20, ADCY10, ADGB, ADRA1A, ADRA1B, ADRB1, ADTRP, AFF3, ALOX15B, ANKRD26, ANKRD36BP2, ANP32CP, APOC2, ARL15, ASMTL-AS1, ATF7IP, ATG4B, ATP2B3, ATP4A, BBS7, BBS9, BCL2,
C8A, C8G, CACNA1G, CAMK1G, CBL, CCDC93, CDK16, CDY1, CETN1, CFAP410, CFAP43, CHRM5, CHRNB3, CHRND, CIB2, CLCA3P, CLEC4M, CNNM2, CNOT4, CNTN5, COLEC10, COMMD9, CPSF1, CRKL, CROCC,
CRYBB2P1, CRYGD, CSRP2, CTTN, CYP2D6, CYP2U1, CYSLTR1, DAG1, DCPS, DESI1, DHCR7, DIAPH2-AS1, DKFZP434C153, DLGAP2, DLX6, DMC1, DNAH7, DOT1L, DRD3, DRICH1, DUSP21, EDC3, ELOA2, ENG, EPHA3,
ERCC4, EXOC7, EXOSC2, F2RL2, FAM135A, FAM204A, FARP2, FAT2, FBXO22, FCAR, FDXR, FH, FKBP1A, FLT4, FOXI1, FRS3, FSHR, GAB1, GALR1, GALR2, GFM1, GFRA2, GFRA3, GGPS1, GIT2,
GLE1, GPKOW, GPR85, GPR87, GPX5, GRIN2A, GRIN2B, GRM5, GRM6, GUCY1B2, HNRNPA3P1, HNRNPC, HOXA3, HRC, HRK, HSD17B6, HSD3B2, HSPB6, IFNA8, IFT54, IL1RAPL2, IL6R, INHA, INPP4A, JRK,
KALRN, KCNA6, KCNJ10, KCNK15, KCNS1, KCNV1, KIAA1654, KIZ, KLF8, KLHDC2, KLHL12, KLRD1, KLRG1, KRAS, KRT4, KRT83, KRTAP4-7, KRTAP9-9, L2HGDH, LGALS13, LHCGR, LOC100093698, LOC100130331, LOC100131298, LOC100507164,
LOC51145, LPAR4, LRRTM4, MAGEB3, MAGEB4, MAZ, MC2R, MCF2, MCF2L2, MGC13053, MGC4859, MN1, MOCS2, MS4A2, MSMB, MYL4, MYO5A, MYOD1, NAA40, NCAM2, NCSTN, NDUFS4, NEUROD6, NF2, NIPSNAP3B,
NLGN4X, NOX3, NPC1L1, NPY6RP, NUDT3, NXPH4, NYX, ONECUT1, OR10H2, OR1A1, OR1A2, OR1D2, OR1E1, OR2B6, OR2F2, OR52A1, OR7A17, OR7E87P, OSR2, OVOL2, PAK6, PAPOLB, PBOV1, PCDHB17P, PCDHGA1,
PCDHGA3, PDPR, PFKFB2, PHAF1, PHC3, PKD1L1-AS1, PKD2L2, PLA2R1, PLCL2, PMS2P4, POLD2, PPEF2, PPP2R5D, PPP5C, PRB4, PRICKLE3, PRMT2, PRO2012, PRPS1L1, PSMC5, PTPRF, PTPRJ, PTTG2, PUF60, PWP2,
QSER1, RAB28, RAD52, RANBP10, RASA3, RBBP9, RBFOX1, RNF8, RPL23AP53, SCN9A, SEPTIN7, SERPIND1, SHBG, SHOX, SIRT5, SLC37A4, SLC4A10, SLC6A11, SORCS3, SPATA31F2P, SPTB, SRD5A3, SRF, SRGAP3, SRSF8,
SULF1, SUSD5, SYCP1, TAF6, TAS2R10, TAS2R14, TBCC, TBCE, TBX10, TBXA2R, TESPA1, TEX12, TEX14, TGFBRAP1, THRAP3, TIAM2, TLE4, TM7SF3, TMEM259, TNFRSF9, TNFSF18, TP63, TRAF3IP2, TRMT9B, TRPC5,
TTTY2, UNC5C, USP1, USP27X, USP49, VENTXP1, VHL, WDR62, ZC3H14, ZDHHC8BP, ZNF208, ZNF225, ZNF234, ZNF287, ZNF334, ZNF343, ZNF355P, ZNF674, ZNF682, ZNF770, ZNF80, ZNF81, ZNF839, ZSWIM1, ZWILCH

Down-regulated or lower (300):
ESS2, DENND4C, RPP38, NCAPG2, SPRING1, ATP1B3, CTDP1, GOSR1, REEP5, ERVMER34-1, STMN3, EPCAM, ENTPD2, FAM3A, NAGLU, TUBA1C, ZNF783, TRIM3, VDR, WAC, OXA1L, TMEM267, AOC4P, HCN2, SH3GLB2,
SEMA3B, RPL7A, RASA4, RASA1, MRC2, TSFM, MCRS1, S100A13, CD27, GRIN2C, LILRB4, LOC100507424, IRF3, BBIP1, FUT8, CNOT9, SLC22A14, RALGAPB, RBM6, STXBP2, KRT19P2, MRPS12, MIER2, USP6NL, DBH,
DIS3, RPS2P45, GHR, INSL6, SAP30L, RECQL5, SUPT16H, RERGL, BCL2L10, KCNK7, TPO, JMJD6, ITSN2, ZSWIM8, GCNT2, SARAF, DNPEP, STAC, CRELD1, BICDL1, RPS15A, IGLL1, RPL10L, PDCD1LG2, ISG15,
MAPK11, PSPN, DUX1, PDZD8, CCNF, COL4A4, SMAD9, STAG2, CEACAM8, E2F1, CLTB, RPS13, UPK1B, RNF111, SLC38A12, TNNI3K, RBMS2, NUP85, FN1, CDK4, ST3GAL2, FTL, HFE, SLC19A2, PDE1A,
ING1, RNGTT, SDHB, CARD10, MRM1, TRAV8-3, RPS24, PROS1, ATMIN, SPHK2, AHDC1, LRP8, ZNF175, TJP2, ABCA8, RGR, TRPC1, RPL13A, GTF2E1, FAM106A, KRT8, RPS23, RPS10, SLC7A6, ABCC8,
RPL9, SNRNP70, ACBD4, TNXB, SLC5A2, PCIF1, ROS1, DSP, ADORA2B, ARAP3, LINC00312, TLE5, CD19, SLC25A42, OR7C2, ZBTB38, RALGAPA1, TSPAN31, CCNL1, ZNF358, TMEM50A, RPLP0, IST1, CNGB3, MYB,
GALNS, FOXC2, LGR4, PACS2, SIRT4, MAPKAPK5-AS1, HUWE1, ZMPSTE24, CDKN2C, RPS21, RPS18, PRSS50, TBX3, GFPT1, PSEN2, PIN4, GATA3, ASPA, IL5RA, JPT2, TPCN1, CLK4, TMEM184C, WDCP, COX7A1,
HPS6, RPL41, RPL23A, NEU2, ZNRF4, TRIM37, C6orf47, MED14, BLTP1, POLR1G, BAG3, FBXO42, UBA3, RRBP1, RPL17, FHL5, PPARG, EFHD1, INPP5J, ZFHX2, BFSP2, CCDC40, DOK3, PYHIN1, ENTPD1,
GAPDH, LAP3, MED16, CCL22, P3H1, CLEC4A, LAMB2, ASB13, SHH, FAM171A1, TTLL3, NUMB, EN2, THRA, DELE1, APBA3, HIF1A, CHRNA6, RNF13, CCT8L2, WHRN, ZNF276, RNF41, TMEM63A, BFAR,
EIF4EBP2, EIF4E2, PRDM8, MINDY2, PCDHGB5, TP53I3, BET1L, IQSEC1, PLD2, ZBTB5, ST8SIA4, PSD, TIAL1, HSPG2, ZNF212, TAOK2, INPP5K, KIF5C, N4BP2L1, TUSC2, ATP13A2, FOXL1, IGHG1, SGPL1, RPS16,
EEF1A1, RPS12, PPIP5K1, UBE2B, KCND1, LSM14A, MAPKAPK5, EFCAB11, RPL32, TMUB2, EVI5, TRIM52, TRIP4, NAT9, PIK3IP1, VPS13B, CD58, PHLDB1, HTR6, TOR1A, GOLGA2P5, WEE1, SEPTIN4, PTCH2, UBA7,
RCE1, LOC100288594, GRN, EIF3J, ATF7, CRBN, CDK3, MVP, FAM182A, CREB5, ITGB5, SLC9D1, TRIB1, LARP4B, ZFTA, CNTNAP2, PLXNB3, APBB1, FAF1, PIERCE1, TTC4, RPLP1, COX11, OSBPL10, PKDREJ
